Organism: Homo sapiens
Source: Enrichr library RNAseq Automatic GEO Signatures Human
Set type: genes differentially expressed between conditions of a GEO RNA-seq study

Up-regulated or higher (250):
GPX4, THBS1, S100A9, H2BC5, PSMC3, INTS6, ADRM1, LACC1, TBC1D17, UBC, LYZ, GMFB, NCF2, HPCAL1, CDKN1A, SGK1, JUN, PILRA, FOS, MTRNR2L8, JUND, LAPTM5, KANK2, MYOF, PSMD2,
LPXN, TXNRD1, NQO1, FOSB, SEMA6B, AKT1S1, SLC5A3, IER2, KCTD7, PGD, SAT1, IRF2BPL, ZFP36L1, TMEM158, CYB5R3, MTRNR2L12, PI4K2A, PSMA7, NFKBIZ, SLC37A2, GPNMB, MMP2, PHLDA1, EPAS1, H2AC11,
CPD, CCL3, H1-2, TNIP1, DUSP2, PSMD4, RIMBP3C, H2BC21, LAMB3, H2BC18, ANXA7, SOD2, PSAP, IFI16, JUNB, HSPA6, TAPBP, ARL4D, IER5L, PPIF, ME1, G6PD, MAPK13, AQP9, HMOX1,
OSTM1, CSTB, PLEC, FTH1, ZFYVE16, SPOCD1, IL10RA, PDE4DIP, SERTAD1, IRAK2, CD86, SLC43A2, TRAF1, LRP1, FCER1G, ABCA1, FCAR, SNAI1, HSPA1B, MT1X, EGR1, SH3BP5, LRP10, HEXB, LMNA,
MELTF, NLRP12, TNFRSF9, CTSS, CYTIP, ARSB, PNRC1, ICAM1, GNS, TNFRSF10B, ACTB, RNF130, B4GALNT1, CSKMT, MMP14, BAIAP2, NFKBIA, SEC22B, PTPRJ, EMILIN2, TNFAIP2, HSPH1, OGFRL1, NAMPT, HSP90AA1,
HSPA8, BCL3, ZFHX3, GPX1, KLF6, ACSL1, FTL, IGF2R, SLC6A6, S100A6, ITGB1, MMP19, NEU1, MVP, GBP2, DUSP1, DDIT3, BTG2, CALR, EMP1, EHD1, SQSTM1, CCL3L3, IER5, H2BC8,
POU2F2, ZFP36, CD14, TNFRSF1B, TOB1, H3C15, CTSB, LGALS3, PIK3R5, PSMB6, IER3, CXCL1, NDST1, LINC03040, HEXIM1, G0S2, IFI30, PLCG2, CYB561A3, TBXAS1, ID2, FCRLA, S100A4, TNF, IRGQ,
ATP6V0D1, PRDX1, SSH1, CYP1B1, TIPARP, NCF1B, NFKB2, TALDO1, ZMIZ2, MT2A, CAPN2, MRPL52, KIFC3, PPP1R15A, ITGAX, PLTP, TNFSF9, OLIG1, GDF15, GAS7, CLIP1, VCP, PSMD3, KYNU, H1-4,
NCF1C, IL1B, NCF1, UBB, KREMEN1, CYP1A1, ADPRHL1, SOCS3, NXF1, CD109, TPM4, CES1, C3, RAB31, PTGS2, DNAJB1, NAPA, ASB2, PSMC4, AMPD3, HSPB1, CTSD, STAT6, NOTCH2, GADD45B,
ID1, CLU, PLK2, CCL2, H3C14, SERPINB2, INSIG1, ANXA2, PFKFB3, TUBB2A, ATP2B1, MMP9, SOX4, RGS2, CCL5, HBEGF, LDLR, ANXA1, GLIPR1, SRC, CXCL8, SLC7A7, NIBAN2, LAMP1, CEBPB

Down-regulated or lower (250):
SRSF5, MIF, RPS8, MDH1, PDK1, PLD4, CELF2, LYST, DEK, RPL10A, HLA-B, RPL29, SYNCRIP, DUT, RACGAP1, ZFR, MCM4, ARHGAP19, MYC, CCPG1, RPS17, RPL23, DEFA4, RPL7, RPS27A,
RPS29, NXT2, OGT, AIG1, USP1, ESYT2, KLHL9, RACK1, EIF3E, INPP5D, PAICS, HLA-C, EID1, EEF1B2, RPS3A, ATP8B4, HMGN1, PPFIA4, GGA2, HADHB, RPS15A, SUPT16H, NCKAP1L, PTTG1IP, WSB1,
ATP2B4, SLC6A8, SFMBT2, RPS3, KNTC1, CKAP2, AK2, ESYT1, DEPDC1, PGK1, NUP210, NREP, XPOT, TSPOAP1, HNRNPC, RPL35A, MCM6, RPS12, PHGDH, ESD, DENND3, SHMT2, SRGN, DTL, RPS14,
RPL11, RPL21, BTAF1, RPL17, RPL13A, KBTBD11, PLEK, MARCHF6, NDRG1, RPL3, BTF3, TOMM20, CENPF, FAM107B, RPL37, ALDOC, RPS10, GPI, RPS5, RNASET2, RSL24D1, ZNF395, RPL26, HMGB1, UHRF2,
MCM2, RPL32, EEF1G, TCEA1, TOP2A, RPL5, RPS13, RPL12, EEF1A1, STAR, EGLN1, WDFY2, RPL4, ERLIN1, NAP1L1, PYGL, RPS27, HAL, CPSF6, PXK, NKTR, GLUL, STT3B, FAM162A, POLQ,
RPL31, ZMYM2, IPO5, RPS23, RPL9, RPS24, TPT1, TGM5, CREBZF, NPM1, ATF5, EEF2, PARP8, RPS20, P2RX1, TRIB3, MPO, TOPBP1, RPS7, RAB44, RPS25, HSH2D, RPL39, SRSF1, PTMA,
CCNL2, RPL6, MTMR4, BCL2, BNIP3L, CDK1, RPS4X, GFI1, SRRM2, XPO1, GAPDH, RPS2, DGKD, RPLP0, HMGB2, VLDLR, ARPC2, AARS1, TNFAIP8, EIF4B, LDHB, GPR160, CA2, SNTB1, SERBP1,
RPS6, ANP32E, FUT4, B2M, MIB1, ENO1, MS4A3, SORL1, ARHGEF6, ATAD2, GPT2, PIWIL4, HNRNPA1, TXNDC12, RPS18, PSIP1, EPRS1, P4HB, SATB1, MRC2, ZMAT1, RPL15, TUBB, ERP29, RPSA,
MXI1, TBC1D30, ADGRA2, MKI67, CCDC14, MYCBP2, CCNG1, MT-CO3, PGAM1, SPN, CEP152, LDHA, CAT, SLC7A1, P4HA1, RPL7A, ZRANB2, ARGLU1, SLC25A36, KDM3A, FANCI, LAT2, MAT2A, CTSG, ATXN7L3B,
RPL10, TOP2B, MYB, ELANE, NUCB2, GANAB, HLA-A, IARS1, DDX17, CBX5, EMB, ZNF207, PECAM1, WASH5P, MAD2L1, PRIM1, APLP2, RPL23A, RPL34, CAND1, GBE1, TPI1, RPL30, EIF3L, SACS

Set: Stat Tet1 Potent Strategy GSE101480 1
Study: GSE101480
